Organism: Homo sapiens
Source: Harmonizome dataset Carcinogenome Chemical Perturbation Carcinogenicity Signatures
Set type: small molecule perturbation
Association: gene-small molecule perturbation associations by differential expression of gene following small molecule perturbation
Measurement: gene expression by L1000 assay

Increased expression (34):
RPP38 CCNF RPL39L P4HTM NUDT9 ANO1 HERC6 CCL2 CDPF1 GSTZ1 ABHD6 MAP7 CYCS PAF1 KDM5A WDR7 CHN1 CDCA3 SLC75A1 NOP2 KIF20A JADE2 ADAT1 ADGRG1 FADD
RPA3 LPAR2 OLFML2B WASF3 DOLK OSBPL1A USP5 IP6K2 LPCAT3

Decreased expression (32):
HERPUD1, NT5DC2, TUBB6, VAT1, IARS2, DNAJB1, LDHD, MAPK13, GNAS, CCNB2, DHRS7, PLA2G15, ELAC2, STAMBP, CD4, CAPN10, CSRP1, HSPA8, EIF1, GPATCH2L, TAGLN3, TRIM49D2, ZW10, KCTD20, FGR,
RAB1B, CCP110, CORO2B, PABPC1, ETS1, SLC2A6, DEK

Gene list: CRCGN008_HEPG2_24H:N11
pyrazinamide 2.47 um perturbation at 24 h in HEPG2 (Carcinogenome)
